Organism: Homo sapiens
Source: Enrichr library LINCS L1000 Chem Pert Consensus Sigs
Set type: genes differentially expressed after treatment with a drug or compound
Resource: https://maayanlab.cloud/sigcom-lincs/#/Download

Up-regulated or higher (246):
ABCC5, ABCG1, ACKR3, ADAM28, ADCY9, ADD3, ADIPOR2, AHI1, AHNAK2, AKR1C1, AKR1C2, AKR1C3, ALDH8A1, AMIGO2, ANAPC13, AOPEP, AP2M1, AQP1, ARMC8, ATP13A3, ATP6V0E1, ATP6V1C1, AUTS2, AVIL, AZGP1,
BASP1, BEX1, BRD8, BST2, C1QA, C1QB, C2CD2, CADM1, CALB1, CCDC92, CCNF, CCNH, CD55, CD59, CDCA4, CDKN1B, CDS1, CELSR1, CEMIP, CGA, CHMP4A, CHN1, CHST15, CITED2, CLDN1,
CLGN, CLU, CNOT4, COBLL1, COL11A1, COL3A1, COL5A1, COMP, CPB1, CPE, CPVL, CRTC3, CST1, CSTA, CTSE, CTSH, CUX1, CXCL14, CYB5A, CYFIP2, DAAM2, DCLK1, DCUN1D1, DENND1B, DHCR24,
DKK4, DNAJA3, DRAM1, DVL3, DYRK3, EAPP, EIF2B5, EIF5, ELANE, ELOVL4, EPYC, F13A1, FAM13B, FARP1, FBN1, FBXO9, FGL2, FNBP4, FUT8, FZD6, GNA11, GPATCH8, GPER1, GSTA1, GSTM3,
HLA-DMA, HLA-DPB1, HLA-DRA, HSPA8, HSPA9, HSPE1, IARS2, IDE, IDI1, IFI27, IFITM1, IFITM2, IFITM3, IFRD2, IKZF1, IL1R1, IMPA2, INSIG2, INSR, IRX5, JADE2, KANK1, KCNE4, KCNJ15, KCNK1,
KCTD12, KHDRBS3, KIF1B, KIF5C, KLK7, LAPTM4B, LDOC1, LOX, LPCAT1, LPP, LRRC15, LYN, LYZ, MAFB, MAGED2, MAP4K4, MAP7, MGP, MMP10, MOCOS, MS4A6A, MSRB1, MTCL1, MTCL2, MTF2,
MXI1, NADK, NBPF10, NELL2, NINJ2, NOTCH2, NOTCH2NLA, NPIPB3, NREP, NRIP1, NSDHL, NTS, OPN3, OSBPL10, P3H2, PANK3, PAX6, PBX3, PDZK1IP1, PFKFB3, PGK1, PIEZO2, PLAT, PLCXD1, PLEKHF2,
POLG2, PPP1R3C, PPP2R3A, PPP4R3A, PRTN3, PSMA6, PTBP3, PTER, PTPRD, PURA, PXDN, RAD51AP1, RCOR1, REV1, RNASE6, S100A12, SAT1, SCUBE2, SELENOP, SERPINA1, SERPINI1, SLC1A1, SLC20A1, SLC22A5, SLC2A1,
SLC38A1, SLC39A14, SLC39A6, SLC6A8, SLC7A8, SLCO4C1, SOWAHC, SQLE, STC2, STEAP3, STK26, SULF1, SUSD4, SYBU, TBC1D8B, TBC1D9, TBL1XR1, TCL1A, TFDP2, TFRC, TGFA, TLR2, TLR4, TM4SF1, TM7SF2,
TMCC1, TMEM176B, TNFAIP8, TRAM2, TRIB3, TRPS1, TSPAN4, TYMP, USP6NL, VAMP8, VCAM1, VDAC1, VNN1, WNK1, YEATS2, YIPF6, ZNF264, ZNF430, ZNF544, ZNF7, ZNF83

Down-regulated or lower (247):
KLRB1, SF3B4, MARCKSL1, MAGEA6, EGR3, TNC, CD96, KRT7, CCR7, TFF1, RIN2, LDHB, UBE2S, ATF3, WFS1, SH3BGRL3, ACP6, FHL1, ACTG2, THBS4, ANP32E, GRB14, TRPM4, ITK, TIAM1,
CDC42, DLK1, APH1A, COL14A1, RGS10, WDTC1, CLDN5, SFN, CANT1, UPP1, PRF1, NEK2, ITPA, MRPS2, ZYX, CD48, JCHAIN, IL2RG, NMB, OLFML2A, PCLAF, ASS1, PLIN2, EGR2, FXR2,
ITM2A, PDGFRA, CSK, FEZ1, DLD, KLF6, CDC20, LEPR, PRAME, NRP1, CSGALNACT1, DKK3, SPA17, MT1G, AQP4, TYMS, MT1H, OSBPL8, SCD5, PSMD4, PHLDA2, COX5A, MUC5B, TARBP1, FXYD5,
TMEM255A, THSD7A, PFN1, TRPV2, LZTS3, APOBEC3B, ECI2, NEDD9, CXCL5, DIRAS3, MRPS10, TMEM100, MAP3K7CL, FKBP11, MKKS, CRABP1, IL2RB, NRN1, PTGDS, STAT4, BAG3, TWF1, MMP7, NUDT15, FCMR,
CP, PLK1, ARMCX2, CDO1, PLSCR3, VEGFA, GEM, HMG20B, PDE8B, DUSP5, UCHL1, S100A6, NDUFS2, WASHC4, TRIM28, MAGEA3, CHI3L1, SSX1, EMP1, IKBKE, LEFTY1, TIMP1, CAMK2N1, BCHE, PPARG,
RRS1, S100P, F3, EIF5A, AREG, FGFR4, MT2A, MAL, NR3C2, GATA2, TGM2, CCN1, SSPN, IFI44, MT1X, GSTK1, LHFPL6, CD9, ARHGEF40, ACTB, EFEMP1, REG3A, MRPL9, TFPI2, NID1,
MT1HL1, F12, MAD2L1BP, LRRN3, OLFM4, MPC1, GFAP, CD320, FKBP1A, ENC1, LPL, MSX1, RFK, PAMR1, CXCL8, CXCL3, BTBD3, GNAS, GPM6B, TRIP6, BID, GZMK, HOPX, SMAGP, JAG1,
HSD17B11, BCL3, SPON2, CS, DPM3, GRK5, SNAI2, LPXN, RALA, ARHGEF6, RPS6KA1, GAL, ADH1B, MT1F, CXCL2, RAP2A, MT1E, ACTN4, CHRDL1, GGH, SPARC, PHLDA1, ADAM8, MT1M, ABCA8,
NCAM1, ITM2C, CCND2, EIF2D, LGALS1, PLAUR, PALLD, TGFB1I1, CEACAM1, ID3, SCAND1, ACTN1, LTF, S100A11, MYBPC1, CEBPB, NUDT9, STAP1, LGR5, CCL22, FAM171A1, RAB13, SF3A2, GULP1, GNLY,
AP1S1, PTPRN2, PTN, KRT15, CKAP4, CEP57, PTX3, NDRG3, MIA2, SALL1, CD52, DHTKD1, HSPB1, TMC5, PLPP3, TKT, CRK, FASTKD5, EPHA3, GNG11, CAV1, SRPX

Gene list: P-Anisidinehcl
